# Mapping Allelome Tissue-Specific Allelic GSE75957 23

Organism: Mus musculus
Source: Enrichr library RNAseq Automatic GEO Signatures Mouse
Set type: genes differentially expressed between conditions of a GEO RNA-seq study

Up-regulated or higher (250):
Aars1, Abce1, Abcf2, Acly, Acp6, Actl6a, Adh5, Adsl, ADSS, Aff1, Akap12, Alg13, Alms1, Amt, Ankrd10, Anp32a, Ap1s2, Apobec3, Apoe, Ark2n, Asns, Atad2, Atrx, Bcat1, Bclaf1,
Brca2, Btf3, Bub1, Cacybp, Cadm1, Caps2, Ccdc107, Ccng1, Cct2, Cct3, Cct4, Cct5, Cdca7, Cebpz, Cep55, Chek2, Creb5, Csde1, Dbf4, Dennd2c, Dkc1, Dmd, Eef1a1, Eef1g, Eif2a,
Eif2b5, Eif4a1, Ell2, Elovl6, Emg1, Enah, Epha4, Eprs1, Esco2, Etv5, Fam169a, Fanci, Fancm, Fbxo15, Fkbp4, Ftsj3, Fxr1, G3bp1, G3bp2, Gars1, Glrx3, Gm10275, GM13225, Gm14296, Gm14391,
Gm14443, Gm15459, Gm17131, Gm17132, Gm21769, GM21897, Gm3604, Gm42927, Gsta4, Gsr, H1f2, H2ax, Heatr1, Hells, Hmga1b, Hmmr, Hnrnpf, Hsp90aa1, Hspa4, Hspa8, Idh1, Idi1, Inpp5d, Rif1, Ipo5,
Ipo7, Jam2, Kat6b, Kbtbd8, Kdm3a, Kdm4c, Kdm5b, Kif11, Kif18a, Kif2c, Knl1, Kpna2rt, Kpnb1, Lap3, Lbr, Lrpprc, Ly75, Mak16, Matr3, Mcm2, Mcm4, Mcm6, Mdn1, Mga, Morc3,
Mrpl15, Mrps5, Msh2, Msh6, Mtf2, Mthfd1, Mtrnr2l7, Nampt, Nanog, Ncapd2, Nlrp12, Nop2, Nop56, Npm1, Nucks1, Nudt21, Nufip2, Nup155, Odf2, Pa2g4, Paics, Parp1, Pcna, Pfas, Phf11d,
Pias2, Pkm, Poglut1, Pola1, Pop1, Ppat, Ppia, Prc1, Prkdc, Prmt3, Psat1, Psmb6, Ptcd3, Pten, Ptgr1, Ptma, Pwp1, Rack1, Ran, Rcn1, Rfc5, Rnf213, Rpa1, Rpl13a, Rpl14,
Rpl3-ps1, Rpl32, Rpl35, Rpl37, Rpl7, Rpl7a, Rpl7l1, Rpl8, Rplp1, Rps3, Rps6, Rpsa, Rrn3, Rsl24d1, Ruvbl2, Scd1, Scd2, Serbp1, Set, Setx, Sgk1, Sgo2a, Shmt1, Sinhcaf, Slc25a13,
Slc25a36, Slc2a3, Slc7a3, Smarca5, Smarcad1, Smc2, Sod2, Srsf1, Supt16, Taf1d, Tars1, Tasor, Tbc1d13, Tbl1xr1, Tcte2, Tet1, Tet2, Tfcp2l1, Tigar, Tkt, Top2a, Trim24, Trim28, Trp53inp1, Ttn,
Tyms, U2surp, Uba2, Uck2, Uhrf1, Upp1, Usp7, Wdr43, Wdr76, Xpot, Ybx1, Zbtb44, Zfp26, Zfp267, Zfp292, Zfp42, Zfp57, Zfp600, Zfp936, Zfp961, Zfp979, Zfp981, Zfp984, Zfp992, Zfp998

Down-regulated or lower (250):
2900026A02Rik Abca3 Actg1 Actn4 Adam10 Adcy7 Adgrg6 Afap1 Ahnak Akt1 Anapc2 Ank Ankrd13a Ankrd33b Anp32b Anxa11 Anxa2 Anxa4 Anxa5 App Arf2 Arhgap23 Arhgap29 Arhgap31 Arhgdia
Arhgef1 Atp11a Atp6v0c Atxn10 Bahd1 Basp1 Bbx Bcar1 Bcar3 Bltp1 Brd3 Btg2 C2cd2 Cald1 Cd164 Cd320 Cd63 Cdh3 Cds1 Cers2 Chp1 Clip1 Clip2 Cmtm4 Col4a1
Creb3 Crip2 Csnk1e Ctsa Cyb5r3 Daam1 Dlgap4 Dsg2 Dsp Dusp9 Dysf Epas1 Epb41 Eps15 Errfi1 Ets2 Ext2 Fbxw8 Fkbp1a Fndc3b Furin Glmp Gm11410 Gm28661 Gm2a
Gm8797 Gna11 Gnai2 Gnas Gnb1 Gnb2 Gns Golgb1 Gpc1 Gpr137b Gprc5c Hmgn2 Cpd Hsd17b11 Hsd17b4 Hspg2 Ilk Inf2 Iqgap2 Iqsec1 Itga5 Itgb1 Jade3 Jak1 Jup
Kank1 Kazn Khdrbs1 Khnyn Kif1c Klf6 Krt18 Krt7 Krt8 Lamb1 Lamb2 Laptm4a Las1l Lasp1 Ldhb Leng8 Lgals1 Lgals3 Lgalsl Lgmn Limd1 Limd2 Lonp2 Lzts2 Maged1
Maged2 Maoa Map7d1 Marchf8 Mbnl3 Mef2d Mest Mgat4b Morc4 mt-Cytb mt-Nd4 Psap Mtmr4 Mvp Myh9 Myo18a Myo1c N4bp2 Natd1 Ndrg1 Niban2 Nid1 Noct Numb Obsl1
Osbpl2 Otud5 Pakap Palm Pard6b Parp4 Parva Pcbp1 Pdlim1 Pea15a Peg10 Peg3 Phf13 Phf8 Phlpp2 Pja2 Plagl1 Plec Plet1 Plin2 Plpp3 Plxnb1 Podxl Ppfibp2 Ppp2r3a
Pramel13 Prdx4 Prrc2a Ptpn11 Pxn Tns1 Rac1 Rap2c Rb1 Rbms1 Rbms2 Rhox6 Ripor1 Rnd2 Rnf14 Rnf44 Rrbp1 Rxra Sdc1 Sec14l1 Sec24c Septin8 Serinc3 Serpinb9b Serpine2
Sfi1 Sfmbt2 Shisa5 Sin3b Slc13a4 Slc16a3 Slc25a51 Slc2a1 Slc30a4 Slc35f5 Slc38a1 Slc38a6 Slc39a14 Slc45a4 Slc4a2 Slc7a1 Slc7a5 Smarcc2 Smtn Snx9 Sparc Sri Stau1 Stk40 Tab2
Tagln2 Tanc2 Tgfbr3 Tgm2 Tln1 Tmem123 Tmsb4x Tnrc18 Tpcn1 Tpm1 Tpm4 Tspan9 Tulp4 Uaca Ube2h Ube2o Ube4a Ugp2 Unc5b Vat1 Vcl Vmp1 Wwc1 Ywhab Zswim8

Study: GSE75957
